# CPC005 VCAP 24H-norethindrone acetate-10.0

Organism: Homo sapiens
Source: Enrichr library LINCS L1000 Chem Pert
Set type: genes differentially expressed after treatment with a drug or compound
Resource: https://clue.io/

Up-regulated or higher (56):
- CCR1 (C-C motif chemokine receptor 1)
- APOE (apolipoprotein E)
- ATF7IP (activating transcription factor 7 interacting protein)
- BABAM2 (BRISC and BRCA1 A complex member 2)
- DUT (deoxyuridine triphosphatase)
- ALB (albumin)
- GPD2 (glycerol-3-phosphate dehydrogenase 2)
- NEUROG3 (neurogenin 3)
- ARHGEF3 (Rho guanine nucleotide exchange factor 3)
- HEXA (hexosaminidase subunit alpha)
- ATP2C1 (ATPase secretory pathway Ca2+ transporting 1)
- NPRL3 (NPR3 like, GATOR1 complex subunit)
- DCAF11 (DDB1 and CUL4 associated factor 11)
- PRDX3 (peroxiredoxin 3)
- CRTAP (cartilage associated protein)
- C5 (complement C5)
- UBAP2L (ubiquitin associated protein 2 like)
- CENPS (centromere protein S)
- ARID5B (AT-rich interaction domain 5B)
- EDEM3 (ER degradation enhancing alpha-mannosidase like protein 3)
- ADO (2-aminoethanethiol dioxygenase)
- ENSA (endosulfine alpha)
- ADH5 (alcohol dehydrogenase 5 (class III), chi polypeptide)
- PYCR1 (pyrroline-5-carboxylate reductase 1)
- GPR161 (G protein-coupled receptor 161)
- AKR1C2 (aldo-keto reductase family 1 member C2)
- BLCAP (BLCAP apoptosis inducing factor)
- DNMT3L (DNA methyltransferase 3 like)
- PROS1 (protein S)
- FZD1 (frizzled class receptor 1)
- ARHGAP35 (Rho GTPase activating protein 35)
- ITPR2 (inositol 1,4,5-trisphosphate receptor type 2)
- CD93 (CD93 molecule)
- MTMR1 (myotubularin related protein 1)
- LSM14A (LSM14A mRNA processing body assembly factor)
- PLS1 (plastin 1)
- ASMT (acetylserotonin O-methyltransferase)
- RETREG2 (reticulophagy regulator family member 2)
- ALOX5AP (arachidonate 5-lipoxygenase activating protein)
- DYNLL1 (dynein light chain LC8-type 1)
- CCDC144A (coiled-coil domain containing 144A)
- SOS2 (SOS Ras/Rho guanine nucleotide exchange factor 2)
- SKIC2 (SKI2 subunit of superkiller complex)
- HPRT1 (hypoxanthine phosphoribosyltransferase 1)
- TRAPPC6A (trafficking protein particle complex subunit 6A)
- ADD3 (adducin 3)
- CASP10 (caspase 10)
- DDIT4 (DNA damage inducible transcript 4)
- HLF (HLF transcription factor, PAR bZIP family member)
- PNMA2 (PNMA family member 2)
- CDK8 (cyclin dependent kinase 8)
- RNH1 (ribonuclease/angiogenin inhibitor 1)
- KCNK5 (potassium two pore domain channel subfamily K member 5)
- CD84 (CD84 molecule)
- NOSIP (nitric oxide synthase interacting protein)
- MNAT1 (MNAT1 component of CDK activating kinase)

Down-regulated or lower (73):
- ABHD2 (abhydrolase domain containing 2, acylglycerol lipase)
- ABHD6 (abhydrolase domain containing 6, acylglycerol lipase)
- ADGRA2 (adhesion G protein-coupled receptor A2)
- ADM (adrenomedullin)
- AKT1 (AKT serine/threonine kinase 1)
- AMACR (alpha-methylacyl-CoA racemase)
- AMBRA1 (autophagy and beclin 1 regulator 1)
- ANGPTL4 (angiopoietin like 4)
- ANKRD36BP2 (ankyrin repeat domain 36B pseudogene 2)
- ARAP3 (ArfGAP with RhoGAP domain, ankyrin repeat and PH domain 3)
- ARF1 (ARF GTPase 1)
- ATP5MJ (ATP synthase membrane subunit j)
- ATP5PF (ATP synthase peripheral stalk subunit F6)
- ATP6V0A4 (ATPase H+ transporting V0 subunit a4)
- BCL6 (BCL6 transcription repressor)
- CCL5 (C-C motif chemokine ligand 5)
- CCNC (cyclin C)
- CCNH (cyclin H)
- CDKN2D (cyclin dependent kinase inhibitor 2D)
- CES3 (carboxylesterase 3)
- CHMP6 (charged multivesicular body protein 6)
- CIAO3 (cytosolic iron-sulfur assembly component 3)
- CNOT4 (CCR4-NOT transcription complex subunit 4)
- CRISP3 (cysteine rich secretory protein 3)
- CRK (CRK proto-oncogene, adaptor protein)
- CTTN (cortactin)
- DAXX (death domain associated protein)
- DCAKD (dephospho-CoA kinase domain containing)
- DKC1 (dyskerin pseudouridine synthase 1)
- DUSP3 (dual specificity phosphatase 3)
- FAM13B (family with sequence similarity 13 member B)
- FANCI (FA complementation group I)
- FOLH1 (folate hydrolase 1)
- FXR1 (FMR1 autosomal homolog 1)
- GABRG2 (gamma-aminobutyric acid type A receptor subunit gamma2)
- GK (glycerol kinase)
- GNB3 (G protein subunit beta 3)
- GNL3L (G protein nucleolar 3 like)
- GOLPH3L (golgi phosphoprotein 3 like)
- GREM2 (gremlin 2, DAN family BMP antagonist)
- GRID2 (glutamate ionotropic receptor delta type subunit 2)
- GRK3 (G protein-coupled receptor kinase 3)
- GTPBP4 (GTP binding protein 4)
- HLA-DPA1 (major histocompatibility complex, class II, DP alpha 1)
- HLA-DRA (major histocompatibility complex, class II, DR alpha)
- HNRNPC (heterogeneous nuclear ribonucleoprotein C)
- HSPA1A (heat shock protein family A (Hsp70) member 1A)
- IFI44L (interferon induced protein 44 like)
- IL1B (interleukin 1 beta)
- INPP4B (inositol polyphosphate-4-phosphatase type II B)
- LINC00652 (long independently transcribed non-coding RNA 652)
- LSR (lipolysis stimulated lipoprotein receptor)
- MYL9 (myosin light chain 9)
- OXCT1 (3-oxoacid CoA-transferase 1)
- PIP4K2B (phosphatidylinositol-5-phosphate 4-kinase type 2 beta)
- PLEKHH3 (pleckstrin homology, MyTH4 and FERM domain containing H3)
- PPWD1 (peptidylprolyl isomerase domain and WD repeat containing 1)
- PRKACA (protein kinase cAMP-activated catalytic subunit alpha)
- PRR5 (proline rich 5)
- PSME2 (proteasome activator subunit 2)
- RBM6 (RNA binding motif protein 6)
- RPL39L (ribosomal protein L39 like)
- RXYLT1 (ribitol xylosyltransferase 1)
- SATB1 (SATB homeobox 1)
- SHB (SH2 domain containing adaptor protein B)
- SLC25A46 (solute carrier family 25 member 46)
- SMNDC1 (survival motor neuron domain containing 1)
- SNCA (synuclein alpha)
- SPTAN1 (spectrin alpha, non-erythrocytic 1)
- STAT5B (signal transducer and activator of transcription 5B)
- TGFBR2 (transforming growth factor beta receptor 2)
- TGM1 (transglutaminase 1)
- UBE3B (ubiquitin protein ligase E3B)
